Organism: Homo sapiens
Source: Enrichr library LINCS L1000 Chem Pert
Set type: genes differentially expressed after treatment with a drug or compound
Resource: https://clue.io/

Up-regulated or higher (131):
ABHD2, ADAM18, ADH5, AKAP8L, AKAP9, ANGPT2, ANXA2P1, ANXA2P2, APOE, ARHGEF6, ARMC1, ASPN, ATP2C1, BCL6, BSPRY, C11orf71, C5, CAPN10, CAPRIN1, CCDC59, CCDC91, CCND2, CD44, CDK10, CDK17,
CDV3, CEP104, CEP76, CHRNA2, CLEC16A, CPD, CRYGC, CTDP1, DICER1, DNMT1, ECEL1, EDA, EID1, FKBP1A, FNBP1, FOXC2, GRIK1, HNF4G, HSP90B1, HSPH1, IDUA, IFI44L, IGF2R, IGFALS, IGHM,
IL16, IL27RA, INF2, ING1, INVS, ITPR1, KAZN, KCNJ1, KCNMA1, KHDRBS1, KIRREL1, KNL1, LAMC3, LAP3, MAPRE3, MELK, MNAT1, MSX1, NEMP1, NPEPL1, NPHP4, NQO2, NR0B2, NREP, NRP2,
OR10J1, PHC1, PHGDH, PKLR, PLCE1, PLSCR2, PLXDC1, PLXNA1, PODXL, POLG2, PPP1R14B, PRAMEF11, PRCP, PRX, PTK2B, PTMA, PTPRJ, RAD50, REEP4, RFPL2, RFX1, RGS5, RIMS2, RITA1, RNF167,
RNF34, RPA1, RPL18, RRAGA, RREB1, SERPINB13, SLC29A1, SLC30A10, SLC3A2, SMYD3, SNX6, SOX11, SPINK2, SPPL2B, SRC, SSTR3, TADA3, TBC1D1, TG, TGFB2, TGM2, TMEM97, UTP14A, VEGFA, WASHC3,
ZNF329, ZNF443, ZNF512B, ZNF586, ZWILCH, ZWINT

Down-regulated or lower (61):
- HSD17B12 (hydroxysteroid 17-beta dehydrogenase 12)
- INTS3 (integrator complex subunit 3)
- STAT5B (signal transducer and activator of transcription 5B)
- SPR (sepiapterin reductase)
- CDC14B (cell division cycle 14B)
- ATP6V1D (ATPase H+ transporting V1 subunit D)
- RPN1 (ribophorin I)
- RECK (reversion inducing cysteine rich protein with kazal motifs)
- MTERF3 (mitochondrial transcription termination factor 3)
- NUS1P3 (NUS1 pseudogene 3)
- LIPA (lipase A, lysosomal acid type)
- FGFR2 (fibroblast growth factor receptor 2)
- ASB1 (ankyrin repeat and SOCS box containing 1)
- TMCO1 (transmembrane and coiled-coil domains 1)
- CACNB1 (calcium voltage-gated channel auxiliary subunit beta 1)
- CD86 (CD86 molecule)
- DLK2 (delta like non-canonical Notch ligand 2)
- ARHGDIA (Rho GDP dissociation inhibitor alpha)
- CTNND1 (catenin delta 1)
- LINC00652 (long independently transcribed non-coding RNA 652)
- BABAM2 (BRISC and BRCA1 A complex member 2)
- LPCAT4 (lysophosphatidylcholine acyltransferase 4)
- DEPDC5 (DEP domain containing 5, GATOR1 subcomplex subunit)
- LPGAT1 (lysophosphatidylglycerol acyltransferase 1)
- DDX3X (DEAD-box helicase 3 X-linked)
- PSME2 (proteasome activator subunit 2)
- CPNE6 (copine 6)
- CCDC33 (coiled-coil domain containing 33)
- BMP7 (bone morphogenetic protein 7)
- HROB (homologous recombination factor with OB-fold)
- LYRM1 (LYR motif containing 1)
- ASMT (acetylserotonin O-methyltransferase)
- ARPP19 (cAMP regulated phosphoprotein 19)
- CAT (catalase)
- BAHD1 (bromo adjacent homology domain containing 1)
- CARMIL1 (capping protein regulator and myosin 1 linker 1)
- FHL2 (four and a half LIM domains 2)
- CLINT1 (clathrin interactor 1)
- TLCD3A (TLC domain containing 3A)
- ADGRL4 (adhesion G protein-coupled receptor L4)
- ARHGAP25 (Rho GTPase activating protein 25)
- IPO13 (importin 13)
- CASKIN2 (CASK interacting protein 2)
- DCP1A (decapping mRNA 1A)
- ERAP1 (endoplasmic reticulum aminopeptidase 1)
- DYNLL1 (dynein light chain LC8-type 1)
- BCAT1 (branched chain amino acid transaminase 1)
- EIF2B3 (eukaryotic translation initiation factor 2B subunit gamma)
- CHN2 (chimerin 2)
- ARID3B (AT-rich interaction domain 3B)
- MAPKAPK2 (MAPK activated protein kinase 2)
- ACTL8 (actin like 8)
- ERVMER34-1 (endogenous retrovirus group MER34 member 1, envelope)
- CNIH1 (cornichon family member 1)
- AMBN (ameloblastin)
- FOXG1 (forkhead box G1)
- CISD1 (CDGSH iron sulfur domain 1)
- GAR1 (GAR1 ribonucleoprotein)
- ILK (integrin linked kinase)
- JMJD6 (jumonji domain containing 6, arginine demethylase and lysine hydroxylase)
- CCDC40 (coiled-coil domain 40 molecular ruler complex subunit)

Gene list: CPC006 PC3 6H-BRD-K68548958-20.0
